# LJP006 SKBR3 3H-radicicol-3.33

Organism: Homo sapiens
Source: Enrichr library LINCS L1000 Chem Pert
Set type: genes differentially expressed after treatment with a drug or compound
Resource: https://clue.io/

Up-regulated or higher (87):
ABCB1, ASPM, BAG3, C1QA, C1QB, C1S, CACYBP, CARS1, CBS, CCNG2, CD163, CHAC1, CLIC4, COL15A1, CTH, CXCL12, DDIT3, DDIT4, DNAJB1, DNAJB2, DNAJB4, DUSP1, EFEMP1, EPRS1, ETV1,
FAS, FBN1, FN1, FOLR1, FTH1, FUT8, HERPUD1, HLA-DQA1, HMOX1, HSP90AA1, HSPA13, HSPA1A, HSPA4L, HSPA5, HSPA6, HSPA8, HSPB1, HSPD1, HSPE1, HSPH1, IFI27, KIF14, LOX, MAL, MARCHF6,
MBNL2, ME1, MFAP5, MT1E, MT1F, MT1G, MT1H, MT1HL1, MT1X, MT2A, MYO1B, NR3C1, NRCAM, OSMR, PAN2, PHGDH, PLIN2, PLPP3, PSAT1, PTER, PTGS2, SERPINH1, SLC3A2, SLC7A11, STC2,
TBC1D4, TGFBI, TGFBR2, THBS1, TIMP3, TOM1L1, TSPAN13, UGCG, VCAN, XIST, ZBTB20, ZBTB38

Down-regulated or lower (63):
ADO, AMFR, AMPH, ANXA4, BMP2, CALM1, CCL2, CCND1, CEACAM1, CEACAM5, CEACAM6, CRIP2, DAPK1, DDX3Y, EI24, EIF1AY, ENC1, FOS, FRZB, FXYD3, GATA2, GUCY1A1, HDAC9, HES1, ID4,
IER3, ITGB1BP1, JAG1, KDM5D, LRRC17, MICAL2, MUC5B, NFKBIA, NPY1R, NRGN, NRN1, ORM1, PCLO, PDE9A, PROM1, PYGB, RGS3, RNF144A, S100A12, S100A9, SC5D, SDC2, SERPINB9, SLPI, SORL1,
SPON1, TACSTD2, TBX2, TFF3, TFRC, THAP11, TNS1, TOX3, TSPAN8, WT1, ZEB2, ZFP36L2, ZNF365
